Gene set: CB-10-277
Species: Homo sapiens
Database: Enrichr library LINCS L1000 Chem Pert Consensus Sigs
Set type: genes differentially expressed after treatment with a drug or compound
Resource: https://maayanlab.cloud/sigcom-lincs/#/Download

Up-regulated or higher (248):
PGBD5, RUFY3, EPB41L3, MGP, LY6D, NUP85, IFITM2, KIF14, GOLM1, ITM2A, GNAS, COL3A1, MT2A, S100A9, CCL5, MSN, PTPRN2, NAT2, IGFBP5, RAB25, PDE1A, PUF60, EFNA5, SOX11, CPS1,
MACROD1, ZNF134, SMAD1, MT1H, UBE2C, PTP4A3, TBC1D16, XPO7, DNASE1L3, CEP170, CHODL, FAM171A1, TREM1, L1TD1, EFNB2, KRT18, HOMER1, TRIM36, SPOCK2, SNTB2, TPBG, GAL, CFDP1, PFKL, NRN1,
PLIN2, TYRP1, RANBP6, EIF5B, HEY1, MXRA7, LIPG, RAB20, TYMS, MAPK13, KIF1A, ZNF329, DLD, PLSCR3, AUTS2, SGCB, MTUS1, KLF7, PTPRD, THSD7A, MAF, PLGRKT, SIGIRR, MAL, DSG1,
INSR, ALDH1A3, CCNF, STMN2, EPCAM, ATP5PD, POLR1D, CCND2, HTATIP2, EIF1AY, SORBS3, ATP8A1, SCG5, COL4A1, TCIM, NUCKS1, PPP2R2A, RPH3AL, ECHDC2, RBP1, FCGR2A, IFITM1, RGS5, CELF2, FZD4,
DHRS11, PTCH1, SMAD7, CXCL14, PELI2, BOP1, CDC42, GABARAPL1, SOBP, RELN, CRABP2, RBPMS, SIRT3, UCHL1, CLPX, NFIB, CHFR, ZNF587, YWHAE, GAP43, KBTBD11, TXNDC9, LIMCH1, LPAR1, ARHGDIB,
CRABP1, FBXW7, ADGRL2, AFF1, ZNF432, PDE4D, MAN1C1, JARID2, HLA-DPB1, PPP2R2B, TRIM44, CD93, CHD7, HLA-DRA, OLFM1, NR3C1, HELLS, SELENBP1, CTSC, S100A11, ACKR3, CDH1, KRT1, CCL4, TMSB15A,
ACAT2, TUBB2B, TAC1, DEFB1, KCNJ15, JAM3, C1QB, FCER1G, FABP1, SEMA4C, RAPGEF5, TPX2, HLA-DQA1, NEFH, GPM6B, TXN, NES, AMPH, SERPINB1, MDFIC, OLFM4, FCGR3B, LMNB1, SLC39A4, PDLIM3,
G0S2, KIF5C, NELL2, CEACAM5, AQP3, KCNJ2, HSD11B1, MAB21L2, GGH, HSPA8, FAR2, SPRY2, TIAM1, ANP32E, CH25H, EPHB2, ABCA8, ZNF304, CEBPZ, DPEP1, IFI27, FAM13A, SMARCD3, TMEM176A, FSTL1,
NETO2, PCK1, TMEM176B, ACAA2, SUCLG2, RPS4Y1, PCSK5, MT1F, ZNF586, LRRFIP1, BIN1, ASS1, RCN1, SRPX2, PLCG1, PI3, OLFML3, BDH2, HOPX, FLRT3, DHTKD1, AGTPBP1, IRX5, PCNA, FGF1,
KLK6, CYBA, ZIC1, ARAP2, MYL6B, MAPKAPK2, DNMT3B, LSM5, JPT1, BMP5, PLTP, NEFM, GINS2, EFEMP2, NEBL, SLC4A4, AK4, BMP2, KIF20A, JUND, AOC1, TFF3, RNF167

Down-regulated or lower (248):
CAST, COMT, KRT14, NUSAP1, ATXN10, CYB5R1, CEMIP, KYNU, MS4A1, POLE3, FLNA, FASN, MAMLD1, SOCS2, CALD1, FST, SUN1, MSMB, CEBPA, TMEM14B, IL18, KRT19, GADD45A, PAWR, CXCL2,
SGK1, DHRS2, GABRP, TXNRD1, TPM2, ENPP1, SERPINB2, VPREB3, HAT1, ARID5B, CRISP3, FXYD3, CD86, G6PD, MMP11, VTCN1, PDGFC, SERP1, GCHFR, COL4A5, CYP21A2, THBS1, ACTG2, PACSIN2, TFRC,
ACSL4, AKR1C3, TBC1D9, TSPAN13, LMOD1, MAP4K5, TCL1A, SERPINA5, IRS1, NOTCH2, MRPS12, DES, PLEKHM1, PXDC1, IDH3A, AEBP1, PEA15, PALLD, ZNF652, TLN1, ACKR4, ADIPOR2, MAP7, MYH9, ITPR1,
SEMA3C, AZGP1, CDH13, CD59, SCGB1D2, RAMP1, KRT5, PLK2, MFAP5, PAPSS1, FZD6, CD36, OSBPL10, PTP4A1, RAB11FIP2, SCRG1, DKK1, SFRP4, SRPX, JAG1, MINPP1, CAV1, DSTN, ACTN1, PID1,
ITGA6, FAM3C, RND3, HOXB2, PRAME, CCNG2, COL10A1, MAGEA3, BLVRB, CD9, SIRPA, POSTN, ABCD3, S100A4, IKZF1, LTF, CDK14, MEIS2, FGFR3, PRKCI, ABCC5, MYRF, MYLK, CASP8, MAGEA6,
CD52, SEC23IP, PDP1, AKR1C1, BLNK, MBTPS1, PRSS23, FKBP4, FBN1, OSR2, COMP, CPA3, MYOF, CLDN1, CD40, TRIB3, TPM1, PLA2G7, SLC31A2, TPD52L1, TUFT1, SCUBE2, EPHA2, MMP7, THBS2,
ADH1B, E2F2, ALCAM, TF, MFGE8, SERINC5, CNN1, MYH11, CCDC86, MLPH, CASP10, F5, SH3BP4, ASGR2, BAG2, TMEM158, PIEZO1, SCD, CXCL13, STAP1, GLS, PPP1R3C, CCN2, CCN1, IRS2,
DNAJA3, NT5E, FAP, SGCE, IL1R1, ALDH1A1, SLC1A1, NUPR1, SH3BGRL, PERP, KRT81, PPP3CA, KRT23, PIK3CA, MAGEB2, SOD2, DIPK1A, CD1E, FCRL2, LRRC15, SWAP70, RNH1, SLC38A2, CP, PPOX,
GAS1, KCTD5, TIMP3, STX7, AMIGO2, GPNMB, OPN3, PRELP, UPK1B, CAV2, SCGB2A1, RBX1, HSD17B6, ADAM28, KRT24, CLGN, STRN3, SNAI2, PSG5, TPSB2, AGR2, IDH1, CSTA, EMX2, EXT1,
APOD, GEM, ACTR2, TNS3, RGS13, EREG, CRELD2, HPGD, ARNT2, PLCB1, NEDD9, CORO1C, SLC6A8, SERPINA3, CNN3, FABP4, PLXNB2, JOSD1, ANXA4, KRT15, CNPY3, RGCC, PEG10
